LJP007 HT29 24H-NVP-TAE226-0.12
Homo sapiens, Enrichr library LINCS L1000 Chem Pert

Set type: genes differentially expressed after treatment with a drug or compound
Resource: https://clue.io/

Up-regulated or higher (92):
AGR2, AHR, ALDH2, ANXA4, AOC1, ATP9A, BACE2, BASP1, BEX1, BTG1, C2CD5, CAMK2N1, CAPG, CCNG2, CD55, CEBPA, CITED2, CP, CTSA, CTSG, CYP4B1, DAB2, DDX3Y, DLK1, DNAJC12,
DUSP10, DYNLT3, EDN1, EPHA3, EPS8, ERAP1, ERBB3, FBP1, FCGBP, FOXO4, FXYD3, GRN, GSN, HCP5, IDS, IFI27, IFI6, IGF1R, IGFBP1, IRF9, IRS2, ITM2A, KRT18, LGALS3BP, MAF,
MAST4, MINDY1, MLPH, MTSS1, MVP, NEAT1, NIPSNAP1, NUPR1, PDZK1IP1, PIK3IP1, PLA1A, PVALB, RAB25, RAP1GAP, RETREG1, RGS1, RHOB, RNF128, RPL22, RPS4Y1, SEMA6A, SERPINB4, SGK1, SH3YL1, SLC24A3,
SLC3A1, SOX4, SPATA20, SQSTM1, SULT1C2, TCTA, TFF3, TNFSF10, TPP1, TRAPPC6A, TSPAN8, TSPO, TST, TUBA1A, UCP2, WDTC1, ZMYND8

Down-regulated or lower (50):
- CALD1 (caldesmon 1)
- PAICS (phosphoribosylaminoimidazole carboxylase and phosphoribosylaminoimidazolesuccinocarboxamide synthase)
- SMNDC1 (survival motor neuron domain containing 1)
- SCEL (sciellin)
- S100A8 (S100 calcium binding protein A8)
- SHC1 (SHC adaptor protein 1)
- PCDH9 (protocadherin 9)
- KRT14 (keratin 14)
- PSMA2 (proteasome 20S subunit alpha 2)
- MELK (maternal embryonic leucine zipper kinase)
- FOSL1 (FOS like 1, AP-1 transcription factor subunit)
- FPGS (folylpolyglutamate synthase)
- BUB1 (BUB1 mitotic checkpoint serine/threonine kinase)
- SRP72 (signal recognition particle 72)
- HSPA14 (heat shock protein family A (Hsp70) member 14)
- CHEK2 (checkpoint kinase 2)
- EFEMP1 (EGF-like fibulin extracellular matrix protein 1)
- PCDH7 (protocadherin 7)
- GRWD1 (glutamate rich WD repeat containing 1)
- GZMB (granzyme B)
- CEP55 (centrosomal protein 55)
- CDC20 (cell division cycle 20)
- PXMP2 (peroxisomal membrane protein 2)
- FGFBP1 (fibroblast growth factor binding protein 1)
- ADA (adenosine deaminase)
- TRIP13 (thyroid hormone receptor interactor 13)
- BIRC5 (baculoviral IAP repeat containing 5)
- DNAJC9 (DnaJ heat shock protein family (Hsp40) member C9)
- LTF (lactotransferrin)
- MAL (mal, T cell differentiation protein (MAL blood group))
- NEK2 (NIMA related kinase 2)
- SLC35F2 (solute carrier family 35 member F2)
- FABP5 (fatty acid binding protein 5)
- PLK1 (polo like kinase 1)
- AUTS2 (activator of transcription and developmental regulator AUTS2)
- EREG (epiregulin)
- PSRC1 (proline and serine rich coiled-coil 1)
- CD8A (CD8 subunit alpha)
- NPTX1 (neuronal pentraxin 1)
- PDLIM1 (PDZ and LIM domain 1)
- SEPHS1 (selenophosphate synthetase 1)
- ALDH1A3 (aldehyde dehydrogenase 1 family member A3)
- YKT6 (YKT6 vesicular SNARE protein)
- S100A9 (S100 calcium binding protein A9)
- CCL18 (C-C motif chemokine ligand 18)
- ODC1 (ornithine decarboxylase 1)
- KIF20A (kinesin family member 20A)
- SLC7A5 (solute carrier family 7 member 5)
- CDK1 (cyclin dependent kinase 1)
- CCNA2 (cyclin A2)
